Organism: Mus musculus
Source: Enrichr library Gene Perturbations from GEO
Set type: genes differentially expressed after knockdown, knockout, mutation or overexpression of the named gene
Resource: http://www.ncbi.nlm.nih.gov/geo/

Up-regulated or higher (444):
Selenot, Gm12191, Rpl17-ps10, Cggbp1, Dusp26, LOC100044627, Atp5mc1, Nptn, Gm10221, Rps5, Rps4l, Scg3, Eif4g3, Ubb-ps, Stat3, Gm12508, Atp6v0b, Higd2a, Ppia, Ampd2, Ndufa13, Clcn3, Mtfp1, Ndufb9, Ube2e3,
Arl6, Cdhr1, Pigp, Nsf, Tmbim6, Pink1, Pfkm, Rplp2, Fabp7, H2-K1, Polr2b, Gdi2, Rps21, Chchd10, Atp6v1b2, Cox7c, Calm2, Syp, Sgta, H3f5, Prkar1a, Paip2, Rab6b, Xist, Atp1b2,
Ostc, C1ql3, Eno2, Ppib, Cct6a, Arfgef1, Atp5mc3, Tmcc2, Clu, Mdh2, Rnaset2a, Plekhb2, Cstf3, Cd81, Rpl23a, BC005537, Ap2m1, Enpp5, Rpl3, Gabarap, Cltb, Oaz2, Pcdhga10, Atp5pb, Sparc,
Bex3, Rpl10, Rpl18, Rpl31-ps12, Rps17, GM20253, Abhd14b, Gnb3, Luc7l3, Gpi1, Rnf187, Rpl41, Sqstm1, Mif, Rpl37rt, Ergic3, Lgmn, Rpl4, Hmgb1, Zcchc18, Pdia3, Ctbp1, Abca8a, Laptm4a, Oaz1,
Uqcrc1, Aamp, Atp1a3, Gns, Rpl5, Gpm6b, Nbr1, Mrfap1, Entpd4, Hsp90ab1, Amfr, Slc12a5, Matr3, Eif2s3x, Ctnnb1, Neurod1, Gpr162, Ifitm3, Apoe, Nfyc, Rtn1, Map4, Ptov1, Zkscan1, Gnat2,
Hspd1, GM19558, Prepl, Tpd52, Atp6v0c, Bcat1, Dync1h1, Gm10269, Psmb7, Cox6b1, Smpd1, Scap, Atp5pd, Mycbp2, Tmx2, Smim14, Aars1, Tusc3, Trim32, Spcs2, Ogdh, Ctsf, Vcp, Ubald2, Retreg2,
Cited2, Eif4h, Actn4, LOC100503721, Cplx3, Gnb2, Reln, Gm11702, Tspyl4, Osgep, Slc25a4, Atp6ap1, Wbp2, Abhd16a, Adnp, Fth1, Cd47, Ftl2-ps, Hprt1, Rpl7a, Tuba1a, Nrep, Ddb1, Sv2a, Ubr5,
Actg1, Rpl27a, Vdac2, Prdx2, Aco2, Nbea, Clptm1, Morf4l2, Cox7a2, Rps3a1, Phyh, Tpi1, Pfdn6, Vdac1, Tcl1b3, Calr, Cltc, Pdpn, Rere, Ktn1, Atp6v1d, Psmd8, Zdhhc2, Gdi1, Rac1,
Hsd17b12, Map1lc3b, Pea15a, Cox4i1, Ormdl3, Uqcrc2, Actb, Eef2, Tspan3, Fnta, Ptms, Sdf2, Rpl13, Clstn3, Eid1, Trf, Snrnp27, Tuba1b, Raly, Dad1, H2bc13, H3f3b, Cox5b, Gulo, Gm2710,
Ndufb7, Dynlrb1, Atp6v1f, Ndufb5, Psmc2, Prnp, Nsfl1c, Srp68, Pgrmc1, Olfm1, Ap1b1, Ddx17, Picalm, Atp5mf, Ckb, Xbp1, Ncor2, Dctn2, Apbb1, B230219D22Rik, Cisd1, Bex2, Gm10709, Tspan13, Plekhb1,
Eif3c, Cstf2t, Myl6, Polr2a, Atp5f1a, Bsg, Sncb, Eif4g2, Cox8a, Gm5526, Eef1a1, Uqcc2, Psmb5, C4b, Ociad1, Rpl39, Atp6v1a, Pebp1, Nars1, Ndfip1, Bub1b, Guk1, Slc38a1, Got1, Prpf19,
Snap25, Snx17, Dnajc8, Gm5805, Vps28, Vdac3, Chd7, Gm12481, Otx2, Ywhab, Ppp2r1a, Arl6ip1, Copa, Tmem35a, Atp6v0d1, Eif3f, Rabac1, Rps14, Gm16374, Dnm1, Rpl15, Eif3k, Ndufb8, Itm2b, H2ac25,
Ndufs6, Spop, Rtl8c, Ptgds, Crym, Selenow, Psd, Rpl19, Arf1, Gm13430, Hp1bp3, Bex1, Atp5f1b, Ndufa9, Mbnl1, Chmp5, Bnip3, Gprasp1, Ywhae, Pygm, Srp54a, Oaz1-ps, H2az1, Atp5mj, Kat2b,
Trim28, Nckap1, Ube2v1, Atp5me, Rpl37a, Egr1, Nedd4, Aplp1, Hspa8, Rps27a, Rab18, Rplp0, Arid1a, Slc25a3, Ndufv3, Ackr1, Itm2c, Stag2, Gabarapl2, Rpl28, Wdr6, Pde6c, Jund, Uba1, Canx,
Immp1l, B2m, Cckbr, Ywhaq, Tecr, Rab7, Rpl26, Limch1, Hspa5, Cxxc5, Dnaja1, Ppme1, Dcaf11, Pacsin1, Extl2, Ap3d1, Cbx4, Chgb, Atp2a2, Ccdc186, Rpl6, Pcbp1, Cpe, Nudt3, Ppp1cc,
Usp10, Ero1a, Psap, Mtch1, Eif1, Atp5pf, Ndufc2, BC094435, Clta, Saraf, Pla2g7, Rpl36al, Rps10, Atxn7l3b, Scd2, Dennd5a, Ercc2, Arln, Gm3579, Ghitm, BC023829, Cox6c, Ndufs5, H2bc4, Cdc42, Ogt,
Sfr1, Rpl13a, Ndufa3, Scamp1, Syt1, Tmx1, Ca2, Ciao1, Ttr, Atp5f1d, Eif4a2, Psenen, Eif4a1, Ndufa1, Nap1l1, H3f3a, Prkacb, Sec14l1, Uqcrb, Ppp1ca, Maged1, Snx3, Ctsb, Tmsb4x, Rnf145,
Yipf1, Dctn1, Eif5a, RAB1, Glo1, Tspan5, Tprg1l, Mmd, Akr1a1, Psma2, C78339, Rpl34, Cyc1, Dynll2, Cfl1, Dkk3, Gnas, Hnrnph1

Down-regulated or lower (156):
1810009A15Rik, Abca4, Abhd14a, Acadvl, Adipor1, Agpat3, Aldoa, Aldoc, Alpl, Amd1, Ankrd33, Ankrd33b, Anp32a, Ap2a2, Aqp1, Arl3, Atp11b, BC027072, Bicdl1, Cabp4, Cacna2d3, Cacnb2, Cacng4, Calb2, Camta2,
Ccn4, Ccndbp1, Cdr2, Cnga1, Cngb1, Crx, Cryaa, Cryab, Cryba1, Cryba2, Cryba4, Crybb1, Crybb2, Crybb3, Crygb, Crygd, Crygs, Dpf3, Drd4, Dynll1, Rho, Eml3, Eno1, Eno1b, Epb41,
Epb41l2, Erdr1x, Esrrb, Faim, Fam169a, Fam3c, Gapdh, Gm4076, Gm8225, Gnat1, Gnaz, Gnb1, Gnb5, Gng13, Gngt1, Gpsm2, Grk1, Grtp1, Guca1a, Guca1b, Gucd1, H1f2, Hcn1, Hk1, Hk2,
Hmgn1, Icmt, Ier3, Impact, Impdh1, Kcnb1, Kcnj14, Kpna2, Nrl, Ldha, LOC100503793, Mapre3, Mef2c, Mpp4, Ndrg3, Nedd8, Nefl, Nr2e3, Opn1sw, Pcmtd2, Pcp2, Pcp4, Pdc, Pde6a, Pde6b,
Pde6g, Pdia5, Pdzph1, Pex5l, Pip4k2c, Plekhf2, Plpp2, Polg2, Ppa1, Prom1, Prph2, Rabgef1, Rap1gap, Rbp3, Rcvrn, Rdh12, Reep6, Rnf123, Rnf207, Sag, Rom1, Rp1, Rpl10a, Rps15, Rps23,
Rps27rt, Rps8, Rs1, Rtbdn, Samd11, Sgk1, Slc16a1, Slc24a1, Slc25a25, Slc6a6, Sncg, Srrm2, Ssbp4, Stard10, Stard7, Stk35, Stxbp1, Tdrd7, Tkt, Tma7, Tnfaip3, Tnfsf13, Ttc39c, Tubb4a, Tulp1,
Uckl1, Unc119, Uqcc3, Vopp1, Vps37c, Vtn

Set: Atxn7 OE mouse GSE3634 sample 3023
Study: GSE3634
